# CRCGN017_MCF10A.TP53.M_24H:A24

Organism: Homo sapiens
Source: Harmonizome dataset Carcinogenome Chemical Perturbation Carcinogenicity Signatures
Set type: small molecule perturbation
Association: gene-small molecule perturbation associations by differential expression of gene following small molecule perturbation
Measurement: gene expression by L1000 assay

ammonium-perfluorocaprylate 11.0 um perturbation at 24 h in MCF10A.TP53.M (Carcinogenome)

Increased expression (39):
- AGR2 (anterior gradient 2, protein disulphide isomerase family member)
- CNRIP1 (cannabinoid receptor interacting protein 1)
- ADO (2-aminoethanethiol dioxygenase)
- ZBTB35 (zinc finger and BTB domain containing 35)
- ADRB2 (adrenoceptor beta 2)
- IFT52 (intraflagellar transport 52)
- PEX11A (peroxisomal biogenesis factor 11 alpha)
- SPPL2A (signal peptide peptidase like 2A)
- VPS28 (VPS28 subunit of ESCRT-I)
- PPIH (peptidylprolyl isomerase H)
- LYRM1 (LYR motif containing 1)
- TBPL1 (TATA-box binding protein like 1)
- RRS1 (regulator of ribosome synthesis 1)
- GTF2E1 (general transcription factor IIE subunit 1)
- TOMM34 (translocase of outer mitochondrial membrane 34)
- PHKA1 (phosphorylase kinase regulatory subunit alpha 1)
- SP3 (Sp3 transcription factor)
- COQ8A (coenzyme Q8A)
- E2F6 (E2F transcription factor 6)
- NRBF2 (nuclear receptor binding factor 2)
- MRPL48 (mitochondrial ribosomal protein L48)
- CGRRF1 (cell growth regulator with ring finger domain 1)
- PPP1CA (protein phosphatase 1 catalytic subunit alpha)
- SF3B5 (splicing factor 3b subunit 5)
- POLR2G (RNA polymerase II subunit G)
- EIF4A3 (eukaryotic translation initiation factor 4A3)
- EIF6 (eukaryotic translation initiation factor 6)
- ATMIN (ATM interactor)
- MEPCE (methylphosphate capping enzyme)
- POLR2D (RNA polymerase II subunit D)
- DPYSL2 (dihydropyrimidinase like 2)
- MEAF6 (MYST/Esa1 associated factor 6)
- MZT2B (mitotic spindle organizing protein 2B)
- INTS6 (integrator complex subunit 6)
- DBNDD2 (dysbindin domain containing 2)
- ZNF410 (zinc finger protein 410)
- SUV39H1 (SUV39H1 histone lysine methyltransferase)
- TBCB (tubulin folding cofactor B)
- TRAPPC2L (trafficking protein particle complex subunit 2L)

Decreased expression (52):
- DHRS7 (dehydrogenase/reductase 7)
- TM9SF3 (transmembrane 9 superfamily member 3)
- FASTKD5 (FASTK mitochondrial RNA regulator 5)
- HMG20B (high mobility group 20B)
- IFRD2 (interferon related developmental regulator 2)
- PARP2 (poly(ADP-ribose) polymerase 2)
- BAG3 (BAG cochaperone 3)
- RBM34 (RNA binding motif protein 34)
- SNCA (synuclein alpha)
- TENT4A (terminal nucleotidyltransferase 4A)
- TAL1 (TAL bHLH transcription factor 1, erythroid differentiation factor)
- SLC6A8 (solute carrier family 6 member 8)
- FHIT (fragile histidine triad diadenosine triphosphatase)
- BMP2 (bone morphogenetic protein 2)
- CALY (calcyon neuron specific vesicular protein)
- KDM3A (lysine demethylase 3A)
- LRPAP1 (LDL receptor related protein associated protein 1)
- BCL2L2 (BCL2 like 2)
- NCSTN (nicastrin)
- BPHL (biphenyl hydrolase like)
- CAPN15 (calpain 15)
- SH3GL2 (SH3 domain containing GRB2 like 2, endophilin A1)
- NCLN (nicalin)
- EPB42 (erythrocyte membrane protein band 4.2)
- GMPR (guanosine monophosphate reductase)
- COG7 (component of oligomeric golgi complex 7)
- CRELD1 (CRELD disulfide isomerase 1)
- SLC22A11 (solute carrier family 22 member 11)
- ACOT13 (acyl-CoA thioesterase 13)
- NIT1 (nitrilase 1)
- SLC13A1 (solute carrier family 13 member 1)
- MMRN2 (multimerin 2)
- SV2A (synaptic vesicle glycoprotein 2A)
- ACY1 (aminoacylase 1)
- ACOX2 (acyl-CoA oxidase 2)
- TNFSF15 (TNF superfamily member 15)
- GDF7 (growth differentiation factor 7)
- TCTA (T cell leukemia translocation altered)
- SCFD1 (sec1 family domain containing 1)
- AIM2 (absent in melanoma 2)
- MSH5 (mutS homolog 5)
- GBP2 (guanylate binding protein 2)
- RUSF1 (RUS family member 1)
- PPWD1 (peptidylprolyl isomerase domain and WD repeat containing 1)
- ITGB7 (integrin subunit beta 7)
- TCEAL2 (transcription elongation factor A like 2)
- SLC6A13 (solute carrier family 6 member 13)
- TRPM3 (transient receptor potential cation channel subfamily M member 3)
- GABRB1 (gamma-aminobutyric acid type A receptor subunit beta1)
- ATP11B (ATPase phospholipid transporting 11B (putative))
- GATA1 (GATA binding protein 1)
- HYI (hydroxypyruvate isomerase (putative))
